Dibenzoylmethane
Homo sapiens, Enrichr library LINCS L1000 Chem Pert Consensus Sigs

Set type: genes differentially expressed after treatment with a drug or compound
Resource: https://maayanlab.cloud/sigcom-lincs/#/Download

Up-regulated or higher (247):
CD9, MCTP1, DYNLL1, MYH10, EPHX1, TACSTD2, LCK, PCDH9, VCAM1, S100A9, SELENOP, GIMAP5, CXCL14, CTSH, LRIG1, TXNL4A, STEAP1, CXCL13, DPYSL2, ERG, ALCAM, FGL2, IGFBP4, DEFB1, TBC1D8,
ORMDL2, TWIST1, IL13RA2, IL1R2, CLEC3B, GZMK, SERPINB6, FCGRT, ELP5, GASK1B, SLA, MSRB1, PNMA8A, P2RY13, PRKCQ, NRN1, NTRK2, CLC, GCA, MRPS16, GIMAP4, RNF167, PI3, MED7, BEX3,
CBR3, GBP1, HSPA1A, FCER1G, SLC29A1, PACSIN2, MCOLN1, PLBD1, ALDH1A1, GALNT3, CETN3, TMEM14A, KRT6B, ADAMDEC1, TSPAN4, MS4A6A, GUCY1A1, HNRNPAB, MANSC1, CD14, IGFBP2, CPT1A, MMP9, HLA-DQB1, PRTN3,
BASP1, IKZF1, CCNA2, S100A8, CD2, PRR7, BTN3A3, LYZ, CXCL10, PUS3, NAAA, S100A7, PSMB8, MRPL23, CHI3L1, LTB, CHST1, DEFA4, CDA, S100P, FPR1, CD8A, NPY, SERPINA1, TRMT1L,
NMI, ADH1C, MRPL28, CXCL11, B4GAT1, EVI2A, TAP1, TOX3, TLR2, PRKAR2B, CLTB, CD163, CD27, EIF4E2, MAP4K4, AXL, ADAM8, CYP26B1, SPRR1B, CYTL1, IFI27, SLC35F2, DHRS9, TLR4, SPC25,
MERTK, CXCL12, HAT1, PRSS3, HLA-DMB, A2M, GMDS, ANXA5, PMVK, VANGL1, CRIP2, NT5E, STAB1, SMCO4, SLC26A2, ETS2, TXNDC9, KRT15, HLA-DPB1, HIGD1A, LAPTM4B, RGS5, FAM162A, FKBP5, CCL19,
MECOM, RPS4Y1, VOPP1, RNASE1, GPR65, USP7, PTGS2, LST1, TM7SF3, TOX, ID3, UGT2B15, ID1, NTHL1, GZMA, CYBB, AIF1, CFH, CEBPB, RPL39L, BTN3A2, CRISP3, DSG1, IFIH1, S100A12,
S100A2, SH3TC1, MMP7, MARCKS, GLTP, PSMB9, UGT2B28, TFPI, PSAP, FAM111A, CLEC7A, GIMAP6, SPARCL1, ICAM2, TM9SF3, SLPI, AKR1B10, MAFB, MGP, FAM107A, HMGB3, SDF2L1, GPX3, PTHLH, FCN1,
NPY1R, CD4, CP, TGFBR2, PTPRN2, CALML5, RIN2, RRS1, ELOVL1, CST3, CXCL9, C3AR1, NTS, CALML3, CST1, FUS, CLU, ADD3, C1QB, C1R, HSD17B2, ALDH3A1, AMACR, BIRC3, CD59,
CIAO3, ANXA1, TSPAN8, GSTA4, CCDC86, CPVL, SPRR1A, ALDH2, SYNGR3, FYB1, CLEC2B, HLA-DPA1, CEACAM6, MS4A4A, C1QA, NOP16, EIF1AY, UGT2B17, JAG1, TCN1, BCL11B, ADAM28

Down-regulated or lower (246):
MED13, LRRN3, KCNJ16, ZDHHC6, IGSF3, BSPRY, FZD2, NID2, TSC1, RAB11FIP1, KLF11, SUPV3L1, GSDME, SUMO4, PDE4A, LRRC37A3, APOB, DEPTOR, PDGFRA, IDH1, CBLB, ATP2C1, SIK1, PAM, SETBP1,
TRIP6, HK2, STK26, CEMIP, GNAS, MT1F, FEZ1, PDP1, TUBB6, TMEM41B, LGALS3, NCAM1, MKNK2, ZC3H12A, ASS1, TENT5A, DENND5A, TNNC2, SEMA3C, ERBB4, TTN, SETX, HBB, VCAN, PPP1R3C,
GTF2IRD1, SMYD3, RHOBTB3, EDNRA, LAMB1, P4HA2, IL1RAP, MAGEB2, MFSD12, ENC1, DUSP2, SLC19A2, DPP4, TPM4, GAS1, DACT1, GATM, DGKD, TBC1D9, CA4, BCL3, TPM3, ACTB, OSR2, SET,
TNIK, SLC2A3, PPP2R5E, PCK2, MBOAT7, ATP2A2, FOLR1, ST18, KDM3A, TRIM13, RTN2, CALR, HELZ, CUX1, NDNF, WIPI1, ANKRD11, TRRAP, GTF3A, RNPEP, GOLGA8H, CSRP1, NLRP2, CITED2, CREB3L2,
MAPKAPK2, TTC3, SLCO4A1, DCN, DUOX2, CRABP2, ACTC1, NFAT5, ATF3, SLC1A3, NUP85, FBP1, HBD, PPP1R15A, PABPC4, CCNG2, CKB, SLC38A2, MT1M, IL6, CSRP2, TNFSF9, GADD45A, MICAL2, TLK2,
PRKCA, CD55, SCD, JPT1, TLE5, NPEPPS, TENM1, IER5, YME1L1, PSG5, PPP2R3A, NFATC3, SPON2, ATP5PD, MID1, MYOT, NFIL3, DNAJB1, RNF128, PMP22, ADCY1, COL5A2, ATP2B1, COL11A1, PANK3,
MAMLD1, GPM6A, ARMCX3, ATRX, MOCOS, CCDC28A, MAOA, KLF9, PEG10, AMOTL2, TNNC1, OGT, SIRT3, HEG1, LBH, LSS, KLHDC10, DMD, RAB8A, TFRC, XYLT1, FBXW2, IARS2, ARHGAP5, ADAM10,
SCGB1D2, ADCY9, MYL1, TGM2, WASL, WASHC4, TGIF1, JUND, WNT5A, ALDH6A1, NTM, DUSP5, SRC, CTH, KDM3B, GOLGA8A, GALNT12, INSIG1, RAD21, KLHL41, MDFIC, SLC7A8, EGFL6, PCBP2, FXYD5,
ZNF589, CCL20, SLN, CA12, ASNS, LOX, KDM6A, CAP2, ADAMTS5, AMPH, OAZ1, LONP1, MAGEA3, NEUROD1, TNNT1, CKM, RRP12, POLE3, DDIT4, MN1, RPS6KA2, ADAM12, GNPTAB, STAM, CAPG,
WASF1, HERPUD1, SLC16A5, HMG20B, SLC34A2, LPL, PLIN3, MAGEA6, PBX3, TRIB3, SMPX, ADARB1, THBS2, NHERF1, CITED1, GPATCH8, PIEZO1, PAMR1, PKM, CDK19, MXI1
